Organism: Mus musculus
Source: Enrichr library SysMyo Muscle Gene Sets
Set type: genes differentially expressed in disease samples or models against controls
Resource: http://sys-myo.rhcloud.com/

Down-regulated or lower (300):
1810009A15Rik, 2810025M15Rik, Abcb1b, Abcc1, Abce1, Acot7, Acsl5, Actr2, Adsl, Ak2, Alcam, Aldh18a1, Alyref, Anln, Apex1, Aqp1, Areg, Por, Arl4c, Asf1b, Aspm, AU020206, Aurka, Aurkb, B4galt1,
Banf1, Bcat1, Birc5, Bok, Brca1, Brix1, Bub1, Bub3, Bzw2, C1qbp, Ccn2, Ccna2, Ccnb1, Ccnb2, Ccnd1, Ccnf, Cd44, Cdc20, Cdc25c, Cdc45, Cdc6, Cdca4, Cdca5, Cdca7, Cdca8,
Cdk1, Cdkn3, Cenpa, Chaf1b, Chek1, Chst2, Cip2a, Ckap2, Cks1b, Clic1, Coro1c, Cstf2, Ctbp2, Cyrib, Dck, Dctpp1, Ddx21, Ddx39b, Diaph3, Dlgap5, Dlx1, Dnajc2, Dnmt1, Dnph1, Dpy30,
Dtl, Dtymk, Dusp9, Ebna1bp2, Ect2, Emg1, Epha2, Ezh2, Ezr, Fasn, Fbln1, Fen1, Fignl1, Fkbp11, Fkbp4, Fkbp5, Foxc2, Foxm1, Ftsj3, Fxyd5, G3bp1, Gar1, Gclm, Gcsh, Gjb3,
Gm7809, Gm7846, Gmnn, Gnb4, Gnl3, Grem2, Grk6, Grwd1, Gsto1, Gtf2a2, Gtse1, Gsr, H1f10, H2ax, Haspin, Hat1, Haus3, Haus6, Hbegf, Hells, Hmbs, Hmgn5, Hnrnpd, Hnrnpll, Hnrnpm,
Hpf1, Id2, Ifrd2, Incenp, Ipo5, Iqgap1, Iqgap3, Kcnn4, Kif11, Kif20a, Kif22, Kif23, Kif2c, Kif4, Kifc1, Klf10, Kras, Las1l, Lbr, Lig1, Lmnb1, Lsm2, Lsm3, Lsm4, Macir,
Mad2l1, Mak16, Mcam, Mcm10, Mcm2, Mcm3, Mcm4, Mcm5, Mgst3, Mis18bp1, Mki67, Mre11a, Msn, Naa10, Naa15, Naa38, Nans, Nasp, Ncaph, Ndc80, Nek2, Nfatc1, Ngf, Nhp2, Nme1,
Myc, Nop16, Nop58, Nsun2, Nudcd2, Nup107, Nup62, Nup85, Nusap1, Nxt1, Orc6, Otud4, Pck2, Pdgfa, Phc2, Piga, Pimreg, Pkp2, Pla2g4a, Plagl1, Plaur, Plk1, Plk4, Pmf1, Pola1,
Pola2, Pold1, Polr1e, Ppa1, Ppan, Pprc1, Prc1, Prdx6, Prim1, Prim2, Prkg2, Prps1, Psip1, Ptcd3, Ptgs2, Pttg1, Racgap1, Rad51ap1, Rangap1, Rbl1, Rbm14, Rcc1, Rcc2, Rcl1, Rfc3,
Rfc4, Rfc5, Rpa1, Rpp30, Rps6ka4, Rpsa, Rrm1, Rrm2, Rrp1b, Rrs1, Rsl1d1, Ruvbl2, Selenoh, Serpine1, Serpinf1, Sfpq, Sfxn1, Shmt1, Skil, Slc25a5, Smad7, Smarcc1, Smc2, Smc4, Snrnp40,
Snrpa1, Snrpd3, Spag5, Spdl1, Srm, Srsf1, Srsf2, Srsf9, Ssrp1, Tacc3, Taf9, Tagln2, Tcf19, Tes, Thap12, Thyn1, Tinagl1, Tipin, Tk1, Tkt, Tm4sf1, Top2a, Topbp1, Traip, Trim59,
Trip13, Tsc22d1, Tsr1, Ttk, Tubg1, Txnrd1, Tyms, U2surp, Uba2, Ube2t, Uck2, Ugdh, Uhrf1, Usp1, Usp14, Vars1, Vegfa, Vrk1, Wdr43, Wee1, Wnk1, Xpo1, Xpot, Rad51, Zpr1

Set: MGS322 Murine prim myotube MyoD deficient 36h diff v 0h diff GSE10430
Study: GSE10430
